# CPC003 HA1E 24H-BRD-K37865504-10.0

Organism: Homo sapiens
Source: Enrichr library LINCS L1000 Chem Pert
Set type: genes differentially expressed after treatment with a drug or compound
Resource: https://clue.io/

Up-regulated or higher (82):
AAGAB, ADAM12, ADD3, ADRA1A, ADRB3, ADSL, AKR1B1, ALG12, ALOX5AP, APAF1, ARHGAP19, ARHGAP33, ASAP3, ATXN2L, CA4, CAST, CEP104, CEP290, CFAP410, CLN8, COPZ1, CTRB2, DDX60, DLEC1, DLX5,
DTNB, EIF2B3, EPHA3, EPHX2, FAM149B1, GATA1, GOLGB1, H2BC8, HBB, HDAC6, HSPA13, HSPA1L, HTR3A, IDS, IL16, IMPG1, ITGA2B, KCNK7, KCNN4, KDM4B, LAX1, LINC01565, LRFN4, MRPL15, NPRL3,
NR4A2, NRF1, NUBP2, P2RY2, PNLIPRP1, PODNL1, POLR1HASP, PRKX, PRPF18, PSEN1, PTMA, PWP1, RHOV, TBC1D1, TJAP1, TNFRSF9, UMPS, UTP25, YME1L1, ZNF821, ZNF83, ZNF839, ZNF84, ZNF93, ZNHIT1,
ZNRF4, ZP2, ZPBP, ZRSR2, ZSCAN12, ZYX, ZZEF1

Down-regulated or lower (83):
- IQGAP1 (IQ motif containing GTPase activating protein 1)
- WIPI1 (WD repeat domain, phosphoinositide interacting 1)
- ASB8 (ankyrin repeat and SOCS box containing 8)
- COMT (catechol-O-methyltransferase)
- COLGALT2 (collagen beta(1-O)galactosyltransferase 2)
- ATF4 (activating transcription factor 4)
- CCNC (cyclin C)
- GTF2E2 (general transcription factor IIE subunit 2)
- BNC2 (basonuclin zinc finger protein 2)
- C19orf53 (chromosome 19 open reading frame 53)
- CCDC59 (coiled-coil domain containing 59)
- SPAG7 (sperm associated antigen 7)
- IKBKE (inhibitor of nuclear factor kappa B kinase subunit epsilon)
- TIPARP (TCDD inducible poly(ADP-ribose) polymerase)
- KDELR2 (KDEL endoplasmic reticulum protein retention receptor 2)
- DKK3 (dickkopf Wnt signaling pathway inhibitor 3)
- CDKN1A (cyclin dependent kinase inhibitor 1A)
- ASS1 (argininosuccinate synthase 1)
- PPID (peptidylprolyl isomerase D)
- CDKN2D (cyclin dependent kinase inhibitor 2D)
- COCH (cochlin)
- CALR (calreticulin)
- CSGALNACT2 (chondroitin sulfate N-acetylgalactosaminyltransferase 2)
- CDK16 (cyclin dependent kinase 16)
- FAIM (Fas apoptotic inhibitory molecule)
- XBP1 (X-box binding protein 1)
- ARID5B (AT-rich interaction domain 5B)
- DHRS9 (dehydrogenase/reductase 9)
- NIBAN1 (niban apoptosis regulator 1)
- COPZ2 (coat protein complex I subunit zeta 2)
- CHML (CHM like Rab escort protein)
- AKTIP (AKT interacting protein)
- USP6NL (USP6 N-terminal like)
- TP53BP1 (tumor protein p53 binding protein 1)
- AKT1 (AKT serine/threonine kinase 1)
- ABCC3 (ATP binding cassette subfamily C member 3)
- FLJ42627 (uncharacterized LOC645644)
- PSMA7 (proteasome 20S subunit alpha 7)
- AGK (acylglycerol kinase)
- MAPKAPK2 (MAPK activated protein kinase 2)
- C14orf93 (chromosome 14 open reading frame 93)
- DDX3X (DEAD-box helicase 3 X-linked)
- CSNK1A1 (casein kinase 1 alpha 1)
- HUS1 (HUS1 checkpoint clamp component)
- C6orf62 (chromosome 6 open reading frame 62)
- IQCH (IQ motif containing H)
- STAMBP (STAM binding protein)
- CRB1 (crumbs cell polarity complex component 1)
- CETN3 (centrin 3)
- CCL18 (C-C motif chemokine ligand 18)
- FXYD5 (FXYD domain containing ion transport regulator 5)
- TMCO1 (transmembrane and coiled-coil domains 1)
- GART (phosphoribosylglycinamide formyltransferase, phosphoribosylglycinamide synthetase, phosphoribosylaminoimidazole synthetase)
- RECK (reversion inducing cysteine rich protein with kazal motifs)
- ZFAND5 (zinc finger AN1-type containing 5)
- ATP6V0A1 (ATPase H+ transporting V0 subunit a1)
- CCDC40 (coiled-coil domain 40 molecular ruler complex subunit)
- PTPN13 (protein tyrosine phosphatase non-receptor type 13)
- CALU (calumenin)
- PRCP (prolylcarboxypeptidase)
- ATP2C1 (ATPase secretory pathway Ca2+ transporting 1)
- DEK (DEK proto-oncogene)
- GBP2 (guanylate binding protein 2)
- PPIB (peptidylprolyl isomerase B)
- TRAM2 (translocation associated membrane protein 2)
- KLK13 (kallikrein related peptidase 13)
- C11orf71 (chromosome 11 open reading frame 71)
- DHX9 (DExH-box helicase 9)
- AMACR (alpha-methylacyl-CoA racemase)
- CCDC33 (coiled-coil domain containing 33)
- NUS1P3 (NUS1 pseudogene 3)
- AASS (aminoadipate-semialdehyde synthase)
- LSR (lipolysis stimulated lipoprotein receptor)
- RAI14 (retinoic acid induced 14)
- GALR3 (galanin receptor 3)
- NPHP4 (nephrocystin 4)
- ADH5 (alcohol dehydrogenase 5 (class III), chi polypeptide)
- COQ8A (coenzyme Q8A)
- CHRNA5 (cholinergic receptor nicotinic alpha 5 subunit)
- ADGRE3 (adhesion G protein-coupled receptor E3)
- ELAVL4 (ELAV like RNA binding protein 4)
- TMED10 (transmembrane p24 trafficking protein 10)
- POU3F2 (POU class 3 homeobox 2)
